Organism: Homo sapiens
Source: Enrichr library LINCS L1000 Chem Pert
Set type: genes differentially expressed after treatment with a drug or compound
Resource: https://clue.io/

Up-regulated or higher (36):
DMWD, HSD17B11, GPATCH8, PRKAR1A, TRIM13, ARHGAP35, ARID5B, ITPR1, SNCA, CD40, NTRK2, PAX8, ATP6V0E2, CCL25, ADH5, CASP10, FDFT1, BNC2, ART3, FBXL12, GAR1, PWP1, AMDHD2, ASMT, RAC2,
DHRS7, GRN, ACSBG1, CARMIL1, SPAG7, PTK2B, AGK, SMNDC1, ITGB2, SORBS3, BHLHE40

Down-regulated or lower (23):
NPEPL1, NR4A2, IREB2, WASHC3, CTSE, TICAM1, NR4A3, MELK, CAD, GLYR1, HUS1, ATP6V0A1, BICD2, CCL22, SMYD3, KLHL21, BHMT2, CTAGE1, CCND3, GRM2, ANGEL2, ING2, CD8B

Gene set: CPD001 MCF7 6H-niclosamide-10.0
